Silenced gene: LPGAT1
Species: Homo sapiens
Database: CM4AI KOLF21J CRISPRi Gene Perturbation Atlas, Harmonizome

Up-regulated genes (188):
SKA1, C1orf185, ZNF703, S100A1, SLC2A4, ADAM2, TM4SF4, KCNT1, NIBAN3, LMX1B, ZSCAN21, SPEN, LAMB4, THSD1, ATP10B, DNAJC22, GALNT15, TLR1, PAM, TNXB, TPBGL, PLA2G4D, ALKBH5, GCSAM, TCN1,
MYSM1, GINS1, GVQW3, TOPAZ1, ZNF843, SEPTIN14, DPPA3, GNLY, DLK1, WNT10B, ZNF831, SPATA9, MPO, PIK3R3, IL17A, TSGA13, GRXCR2, FMO1, TNR, NLRP1, GYPE, UBE2L5, CCR9, MYH13, LARP6,
CNTN6, PKDREJ, ZNF705D, SULT2A1, LOC107986837, ITGB3, ZSWIM2, RGPD3, ABHD1, PIGZ, CTF1, CALHM4, ITGB7, CDKN2AIP, MEIS2, GPN1, CIMIP4, BPI, HBG1, CPSF4L, TRIM77, SLC26A7, OSTC, LCP2, CPA5,
CXCR4, FRMPD3, TRAF3IP3, IDUA, ZNF415, PTGDS, CD274, CFAP276, P2RX3, CCKAR, EHD2, SLAMF8, PLS3, GMFG, TUBA4B, LMNTD1, GET4, GALNT5, SNRPD3, H2BC12L, PRSS55, ACTL8, GAD2, HP, MX1,
RS1, ANKRD62, NLRP9, DCPS, GOLGA8T, ALPG, HEG1, TBC1D3I, PLA2G5, CLNK, PES1, VSX1, FGD2, CHTF18, HORMAD1, ODF4, ARID5A, TMIGD3, CYSRT1, CDSN, PLAAT2, COL5A1, ADAP1, HTR3E, CASS4,
RIMBP2, SMLR1, PCMTD2, HSPA1L, APOA2, FAM177B, IL36R, RAB44, CD28, SPMIP1, SLC25A4, YPEL2, SPEGNB, SELL, IQCE, NOTCH4, PLCH1, RAVER2, CRH, HCRTR2, ZNF439, EVA1B, EIF5, TUBA3D, XKR3,
SAA4, LIX1, IL33, WNT8B, MEIKIN, JCHAIN, C22orf42, CNTF, CSF3R, NEU4, NDUFAF5, MYO1A, NOMO2, UPK3BL2, FAM216B, MILR1, UCP1, OR56B1, CD300C, CLEC3A, NPFFR1, APOBEC3H, DUXB, NCAPH, IL6,
SDCBP2, NDUFS3, ASB12, HMX3, MC5R, ZNF580, MYO7B, TEX101, SEC22C, MYOZ2, PPP1R14D, GNAT1, C11orf16
